Organism: Homo sapiens
Source: Harmonizome dataset CMAP Signatures of Differentially Expressed Genes for Small Molecules
Set type: small molecule perturbation
Association: gene-small molecule associations by differential expression of gene following small molecule perturbation
Measurement: gene expression by microarray

Increased expression (97):
ACAN, ACTL8, ADAM12, ADAMTS7, ADGRA2, AIPL1, ALDH7A1, APOE, ARC, ATXN2L, CCDC181, CD300C, CD6, CD79B, CDC42EP3, CDH18, CDH2, CDON, CDY1, COL3A1, COL6A1, CXCR4, DCAF1, DES, DHRS12,
DOCK5, DOCK9, DOP1B, DRC11, DYRK1A, EPM2A, FAM153A, FBXO4, FCN1, FEZ1, GABRA2, GP5, GPR137, GRK4, GSTA3, GSTM5, GUCY1A2, HGFAC, IFI44, IGFBP3, IGLJ3, IGSF6, KCNH2, KLF12, KLHDC8A,
KRTAP1-3, LAMP1, LATS1, LPAR1, LRRC23, MAB21L1, MASP2, MUC5AC, NAALAD2, NUP54, OMD, OR10H3, OR52A1, P2RX1, PAPPA2, PDE10A, PKD1, PLEKHS1, POLM, POM121L2, POU4F2, PPP5C, PRB1, PSG4, RNF122,
RNF32, RNPEPL1, RXRB, SATB2, SEL1L, SERPINB13, SIPA1, SOCS3, SOD2, SRCAP, STS, TCP11L1, TGM2, THSD7A, TMPRSS15, TOP3B, TRBC1, TRH, TRIL, TRIM10, XCR1, ZNF862

Decreased expression (97):
SMARCD3, MAPKBP1, RFPL1S, RELB, LOC100286895, SPAG7, PDGFD, ZNF446, RAB3D, LIMS2, PPP1R14D, VIM, SCN1B, TSPAN1, LINC01587, NALF1, CYP17A1, LY6G6C, ITGA3, LOC390998, LOXL3, FAAH, LPXN, SLC67A1-AS, DNAH17,
SGCE, CACNA2D2, KIAA0319L, TMEM158, KIF13A, H4C4, VEGFB, GPRIN2, CFAP45, TARP, VASH2, PHOX2A, H2BC4, GRAMD1C, SLC12A9, CCDC186, VPS9D1, KCNA6, AFF4, RAB40C, IFT70A, CSF1R, WNT10B, MVP, IFI35,
ROM1, ING4, BAHCC1, MYLK, ZIC3, FRMPD1, AMPH, CHKB, YIF1B, PDE8B, PLEKHF1, KANSL1L, GASK1B, HDAC11, LYL1, DYSF, S100A2, MADCAM1, ZNF428, DYRK3, SCHIP1, SPRR1B, GPR85, FARP2, NDUFAF5,
KREMEN2, TSPAN15, IQSEC2, WDCP, SEMA6D, XYLT2, PLCB3, ELSPBP1, HSPA1L, SENP7, WLS, HOXC8, CD79A, TRAIP, CEACAM5, VEZT, P2RY4, RPL10L, ZSCAN2, FHIP2B, MACF1, LOC729164

Set: pheneticillin-6105
